BRD-K94012289_OSI-027_HS578T_24_h_1.11_um
Homo sapiens, Harmonizome dataset LINCS L1000 CMAP Signatures of Differentially Expressed Genes for Small Molecules

Set type: small molecule perturbation
Association: gene-small molecule associations by differential expression of gene following small molecule perturbation
Measurement: gene expression by L1000 assay

Increased expression (67):
- DUSP6 (dual specificity phosphatase 6)
- DKK1 (dickkopf Wnt signaling pathway inhibitor 1)
- H2AC6 (H2A clustered histone 6)
- DEPTOR (DEP domain containing MTOR interacting protein)
- DLK1 (delta like non-canonical Notch ligand 1)
- H2BC12L (H2B clustered histone 12 like)
- ANKRD36B (ankyrin repeat domain 36B)
- ABCC3 (ATP binding cassette subfamily C member 3)
- SRRM2 (serine/arginine repetitive matrix 2)
- CHI3L1 (chitinase 3 like 1)
- KRT23 (keratin 23)
- SPINK1 (serine peptidase inhibitor Kazal type 1)
- IRS2 (insulin receptor substrate 2)
- CDK19 (cyclin dependent kinase 19)
- CEP68 (centrosomal protein 68)
- TM4SF4 (transmembrane 4 L six family member 4)
- CRABP1 (cellular retinoic acid binding protein 1)
- CEACAM6 (CEA cell adhesion molecule 6)
- VCAN (versican)
- PDGFC (platelet derived growth factor C)
- CSNK2A2 (casein kinase 2 alpha 2)
- H2BC5 (H2B clustered histone 5)
- PROM1 (prominin 1)
- CDC42EP3 (CDC42 effector protein 3)
- SEMA3C (semaphorin 3C)
- IPO13 (importin 13)
- CXCL14 (C-X-C motif chemokine ligand 14)
- AHNAK (AHNAK nucleoprotein)
- RASSF2 (Ras association domain family member 2)
- TXNIP (thioredoxin interacting protein)
- DDX42 (DEAD-box helicase 42)
- TLE1 (TLE family member 1, transcriptional corepressor)
- CD209 (CD209 molecule)
- OLFM4 (olfactomedin 4)
- RNASE1 (ribonuclease A family member 1, pancreatic)
- UGT2B28 (UDP glucuronosyltransferase family 2 member B28)
- GSN (gelsolin)
- TCTN1 (tectonic family member 1)
- TTC3 (tetratricopeptide repeat domain 3)
- CSGALNACT1 (chondroitin sulfate N-acetylgalactosaminyltransferase 1)
- CCL13 (C-C motif chemokine ligand 13)
- ARID5B (AT-rich interaction domain 5B)
- MAF (MAF bZIP transcription factor)
- NPDC1 (neural proliferation, differentiation and control 1)
- ZSWIM8 (zinc finger SWIM-type containing 8)
- CAMLG (calcium modulating ligand)
- COQ8A (coenzyme Q8A)
- MGLL (monoglyceride lipase)
- CCL18 (C-C motif chemokine ligand 18)
- MMP1 (matrix metallopeptidase 1)
- FN1 (fibronectin 1)
- EIF3D (eukaryotic translation initiation factor 3 subunit D)
- AXIN1 (axin 1)
- ANXA4 (annexin A4)
- 1060P11.3
- MFAP5 (microfibril associated protein 5)
- C1orf115 (chromosome 1 open reading frame 115)
- CIRBP (cold inducible RNA binding protein)
- CTSF (cathepsin F)
- ENC1 (ectodermal-neural cortex 1)
- ASS1 (argininosuccinate synthase 1)
- CDKN1C (cyclin dependent kinase inhibitor 1C)
- SCD5 (stearoyl-CoA desaturase 5)
- MAFF (MAF bZIP transcription factor F)
- H2BC12 (H2B clustered histone 12)
- F2RL1 (F2R like trypsin receptor 1)
- H2AC25 (H2A clustered histone 25)

Decreased expression (78):
SNX10, PLAC8, AK4, PCNA, PNP, MELK, HILPDA, RRM2, PGK1, MCM3, MME, POLE2, CCND3, IKBKE, TUBG1, PSPH, DCXR, HK2, GBP1, AQP3, MCM10, MCM5, IDH1, PPP1R3C, SNHG14,
TYMS, PGAM1, MTHFD2, AKR1C2, DOCK10, L1CAM, RGS1, LMNB1, CLU, ENO1, BNIP3, CDC6, DDIT4, NEFL, CTSZ, ELAVL1, DTL, MLLT11, COXFA4L2, ASNS, SCGB1A1, FRZB, TXN, MCM4, PSAT1,
CHAC1, ADM, SPP1, NME1, SPATS2L, JCHAIN, TIMELESS, FABP5, TK1, TMEM14A, PHGDH, GFOD1, S100A2, C1QBP, SLC7A11, WARS1, KRT5, EIF5A, PTK2, EIF4EBP1, PDIA3, ALDH3A1, WFDC2, PCLAF, GCLM,
ATP6V0E2, CHI3L2, AKR1C1
